Set: Selinexor _Panc 03.27
Species: Homo sapiens
Database: Harmonizome dataset Tahoe Therapeutics Tahoe 100M Perturbation Atlas
Description: Selinexor perturbation in Panc 03.27 cell line (Tahoe Therapeutics)
Set type: drug perturbation
Association: gene-drug perturbation associations by differential expression of gene following drug perturbation
Measurement: gene expression by RNA-seq

Increased expression (100):
- PCLO (piccolo presynaptic cytomatrix protein)
- AHNAK (AHNAK nucleoprotein)
- LMO7 (LIM domain 7)
- PLSCR1 (phospholipid scramblase 1)
- SMAD3 (SMAD family member 3)
- PHLDB2 (pleckstrin homology like domain family B member 2)
- GULP1 (GULP PTB domain containing engulfment adaptor 1)
- SEPTIN9 (septin 9)
- HDAC9 (histone deacetylase 9)
- AGAP1 (ArfGAP with GTPase domain, ankyrin repeat and PH domain 1)
- EXT1 (exostosin glycosyltransferase 1)
- ADAMTS9 (ADAM metallopeptidase with thrombospondin type 1 motif 9)
- LPP (LIM domain containing preferred translocation partner in lipoma)
- LAMB3 (laminin subunit beta 3)
- INPP4B (inositol polyphosphate-4-phosphatase type II B)
- SAMD4A (sterile alpha motif domain containing 4A)
- HSPA5 (heat shock protein family A (Hsp70) member 5)
- CLDN1 (claudin 1)
- AFDN (afadin, adherens junction formation factor)
- ABTB2 (ankyrin repeat and BTB domain containing 2)
- RIMKLB (ribosomal modification protein rimK like family member B)
- BMAL2 (basic helix-loop-helix ARNT like 2)
- LAMC2 (laminin subunit gamma 2)
- PATJ (PATJ crumbs cell polarity complex component)
- INHBA (inhibin subunit beta A)
- SENP5 (SUMO specific peptidase 5)
- APP (amyloid beta precursor protein)
- BACE2 (beta-secretase 2)
- MUC4 (mucin 4, cell surface associated)
- ATF3 (activating transcription factor 3)
- AHNAK2 (AHNAK nucleoprotein 2)
- NFKBIZ (NFKB inhibitor zeta)
- BTBD9 (BTB domain containing 9)
- DSPP (dentin sialophosphoprotein)
- HSPA8 (heat shock protein family A (Hsp70) member 8)
- MYO5B (myosin VB)
- DOCK1 (dedicator of cytokinesis 1)
- EEF1A1 (eukaryotic translation elongation factor 1 alpha 1)
- HIVEP2 (HIVEP zinc finger 2)
- BCAS3 (BCAS3 microtubule associated cell migration factor)
- TNIP1 (TNFAIP3 interacting protein 1)
- OGA (O-GlcNAcase)
- KDM3A (lysine demethylase 3A)
- RABGAP1L (RAB GTPase activating protein 1 like)
- RPL41 (ribosomal protein L41)
- CFLAR (CASP8 and FADD like apoptosis regulator)
- MYO1E (myosin IE)
- ITGA2 (integrin subunit alpha 2)
- ZHX2 (zinc fingers and homeoboxes 2)
- JARID2 (jumonji and AT-rich interaction domain containing 2)
- ABL2 (ABL proto-oncogene 2, non-receptor tyrosine kinase)
- RNF213 (ring finger protein 213)
- DUSP10 (dual specificity phosphatase 10)
- ZC3H12C (zinc finger CCCH-type containing 12C)
- VPS13C (vacuolar protein sorting 13 homolog C)
- KYNU (kynureninase)
- DDX5 (DEAD-box helicase 5)
- IMMP2L (inner mitochondrial membrane peptidase subunit 2)
- B4GALT5 (beta-1,4-galactosyltransferase 5)
- THSD4 (thrombospondin type 1 domain containing 4)
- TRAPPC9 (trafficking protein particle complex subunit 9)
- SYT14 (synaptotagmin 14)
- DIP2C (DIP2 acetate--CoA ligase C (putative))
- NPC1 (NPC intracellular cholesterol transporter 1)
- CXCL8 (C-X-C motif chemokine ligand 8)
- PLAUR (plasminogen activator, urokinase receptor)
- JAK1 (Janus kinase 1)
- SLC35F3 (solute carrier family 35 member F3)
- GMDS (GDP-mannose 4,6-dehydratase)
- BCAR3 (BCAR3 adaptor protein, NSP family member)
- FMNL2 (formin like 2)
- KLF5 (KLF transcription factor 5)
- ANKRD10 (ankyrin repeat domain 10)
- ITGB8 (integrin subunit beta 8)
- SUCLG2 (succinate-CoA ligase GDP-forming subunit beta)
- SMYD3 (SET and MYND domain containing 3)
- H1-0 (H1.0 linker histone)
- AEBP2 (AE binding protein 2)
- PARP14 (poly(ADP-ribose) polymerase family member 14)
- SLC5A3 (solute carrier family 5 member 3)
- RND3 (Rho family GTPase 3)
- EMP1 (epithelial membrane protein 1)
- VPS8 (VPS8 subunit of CORVET complex)
- NCOA3 (nuclear receptor coactivator 3)
- FNIP1 (folliculin interacting protein 1)
- FHIT (fragile histidine triad diadenosine triphosphatase)
- SAMD12 (sterile alpha motif domain containing 12)
- SERPINB6 (serpin family B member 6)
- MTAP (methylthioadenosine phosphorylase)
- DNAJC13 (DnaJ heat shock protein family (Hsp40) member C13)
- RALY (RALY heterogeneous nuclear ribonucleoprotein)
- CD55 (CD55 molecule (Cromer blood group))
- SOD2 (superoxide dismutase 2)
- RPTOR (regulatory associated protein of MTOR complex 1)
- FZR1 (fizzy and cell division cycle 20 related 1)
- SENP2 (SUMO specific peptidase 2)
- ERBIN (erbb2 interacting protein)
- ALCAM (activated leukocyte cell adhesion molecule)
- DDX3X (DEAD-box helicase 3 X-linked)
- KLF12 (KLF transcription factor 12)

Decreased expression (100):
GAPDH, PABPC1, GPRC5A, HMGA1, RPS6, TMSB10, POTEF, NDRG1, RPL23, TOP2A, HSP90AB1, FOSL1, RPL35A, LDHA, IFI27, B2M, HSP90B1, PCBP2, RACK1, SMC4, RPS19, ERO1A, KTN1, EGR1, TSC22D2,
HLA-A, RPS13, P4HB, RPS8, TPI1, KRT19, MT2A, DLG1, FTL, FAM3C, CCNL1, ZFP36L1, RPLP1, RPS12, LOC112694756, GOLGA4, NUCKS1, S100A6, RPL12, TXNIP, CENPF, TPM4, PPDPF, APLP2, RBPJ,
PKM, PLAU, UGCG, PTMA, ANKRD12, PRRC2C, LY6E, TMEM123, PDIA3, P4HA1, HLA-B, RPL36, HSP90AA1, KMT2E, PTBP3, FTH1, TAPBP, RIOK3, EIF1, RPS14, BIRC3, RPS23, DDIT4, RPL11, RPS15,
MKI67, S100A10, RPL8, DIAPH3, H3-3B, EPS8, PGK1, WDR45B, IFITM3, RPL28, SLC2A1, RPL32, RBM25, FUT8, PDE8A, YBX1, EZR, RTN4, CDCP1, KDM2A, VIM, CAV1, KPNB1, ARHGAP29, F3
